BRD-K86155080
Homo sapiens, Harmonizome dataset LINCS L1000 CMAP Chemical Perturbation Consensus Signatures

Set type: small molecule perturbation
Association: gene-small molecule associations by differential expression of gene following small molecule perturbation
Measurement: gene expression by L1000 assay

Increased expression (314):
CYP4F2, AFM, RPS15, GCKR, RPS14, NRG1, F9, G6PC1, HSD11B1, APCS, CPN2, FKBP14, OGDHL, CFHR5, ORM1, GLYAT, FABP1, KNG1, F11, LPA, CRHBP, ANPEP, HAO1, UGT2B4, SLC2A2,
SLC22A7, ABCA6, AGXT, ALDH8A1, GADD45A, EMILIN1, SERPINA4, PAFAH1B1, SMTN, CRP, C8B, PLG, NR1I3, ALB, PTH1R, BHMT2, TTR, ELOVL6, PROC, LAMB1, ELAC2, NR1I2, CETN3, SLC3A1, C9,
NAT8B, TMPRSS6, SHBG, TINAGL1, FETUB, NHERF4, HAO2, ITIH1, SLC38A4, XPNPEP2, SERPINC1, ALDOB, MTTP, APOH, SHISAL1, LMTK1, SLC22A1, SLC15A1, ST18, BAAT, TXNL4B, AMBP, PAH, SREK1IP1, CYP2C8,
GYS2, SERPINA6, AGGF1, PPP1R16B, PCCA, HOXC5, CYP4F3, ACACB, F2, FGB, CYP2C9, CFHR4, ACAA2, F2RL1, MASP2, CYP4A11, ANGPTL3, AKR1D1, CPB2, PCK1, HPD, ATP5F1D, APOC3, ABCG5, DKK2,
F12, TUBA1C, CNMD, CUX2, CELP, FTCD, PREB, HPR, C8A, DMRT1, CDO1, U2AF1, F13B, PCDHGB4, UBE2D2, PRM2, ZGPAT, APOF, F10, HOXA1, FGL1, SERPING1, SULT2A1, PCDHB8, IDH3B,
C8G, PCDHA9, KHK, SERPINA10, CCIN, COL4A6, ERVMER34-1, OSBPL2, CYP2D7, ALAS1, TACO1, IGF1, STK10, MLXIPL, VTN, C6, PCGF3, MLNR, RPS15A, CLSPN, SOX3, OPRD1, HTR2A, DOT1L, HYAL1,
ASGR1, TNFRSF8, SLCO1B1, CHRNB4, DPYS, MRPS31, CCDC144A, LGMN, HGFAC, KIF26B, SLC34A1, UGT2B15, GJC2, PIPOX, RPS3A, TAT, AANAT, EGR4, IL18BP, ARG1, TREX2, ESF1, RPS13, TDO2, THPO,
MCM3, VPS72, CEACAM21, SLC10A1, TONSL, ATP5F1A, SLC36A1, MAT1A, PON1, RPLP1, CFHR2, PRND, DUSP21, CLDN11, APOA1, CCDC9, MBL2, CCL16, SERPINF2, PIWIL2, LECT2, ZNF721, GCGR, OR11A1, KIAA1614,
UPB1, HCG9, NOS3, IGFBP2, PLEKHG3, PKD2L2, CYP7A1, CES1, EVX1, HMOX2, HOOK1, DUSP11, MAML3, IL16, LIPC, PMM2, CRYAA, RPL30, AQP9, PEX5L, ART4, PRLH, LGI2, PPID, LPAR2,
GALNT11, RDH16, AFF2, GIPC2, RPSA, KCNQ2, MMRN2, LRRC19, SERPIND1, A1CF, ADM2, NPY5R, ZNF780B, PITPNB, CDH9, SERPINA7, CRYBB1, PRG4, APOB, ALOXE3, LRPAP1, HNF4A, SLC5A12, DPEP1, SOX15,
PDE6H, AOC1, GPSM2, ATXN7L1, DBF4B, PLA2G2F, ITIH2, CEACAM1, CLDN15, ETNK2, BHMT, AADAC, KDM8, SLC12A1, PTPRD, LDAH, TRIM15, NDUFS3, BAIAP2L2, ITIH3, USP53, CLN8, F2R, INHBC, ARHGAP4,
CTDP1, PDPR, RGS3, ASPA, FAM153A, CLEC1B, EHHADH, BCL2L10, NAT2, SPP2, DHODH, PRKCB, MC4R, SLC35C1, B4GALT2, MST1, ALDH4A1, ADIRF, ARTN, MEOX1, SAA3P, NRBP1, CHAT, CBARP, GABRA5,
TRAPPC8, DEPDC5, PRKACB, PITPNM3, TXNL4A, TSPAN5, RNASEH1, ADRA1D, PDE4C, GPR153, FAM13C, NSG1, COLEC11, HPX

Decreased expression (222):
FIG4, RBM47, UST, MGST2, HLA-DMA, CD86, FCGBP, BIRC3, HLA-DPA1, CFAP44, OGFRL1, STX4, STAC, EMP2, CPLANE1, CD207, HLA-DMB, SOAT1, CLN3, UBL3, CD1A, AHCYL2, ZSCAN18, ANOS1, CAPG,
PLP2, GALC, SIDT1, HLCS, ZNF331, NR3C2, LINC01278, TLR5, ALOX5, TESMIN, HLA-DQB2, CD33, CASP9, RRAGB, RNASE6, CCNO, HLA-DRB6, MCOLN3, ALDH5A1, HEG1, MUC1, DXO, HLA-DQA1, PIERCE1, ITPR2,
KIF13A, IQCK, LINC01963, ARMCX4, OCA2, ZNF37BP, PPFIBP2, PTEN, KAT8, RIPK2, ZCCHC2, LRIG1, DUOX1, BMPR1B, MAGI2, SLC4A4, EPOR, ZFP2, DENND2B, HLA-DRA, LRRC1, LUZP2, VEGFA, LYZ, ZNF43,
RASGRP1, USP24, KYNU, CYBB, PHF11, DLG4, TENM4, IGBP1, SOCS1, ASTN2, AMPD3, TMLHE, CCDC7, DOCK9, CD44, RPA2, EXD2, ZNF93, LTF, NEK4, ZNF85, OR52A1, ALOX5AP, ITGAM, SV2A,
ZNF239, PHKA1, PARD3, LY86, NUPR1, DMD, NXN, IGLL1, POMT1, SSX3, RANBP17, TNFSF13, PEX6, USP21, ZNF134, LAMP3, CLIC3, ABCB7, SERPINB1, DZIP3, CTPS2, HLA-F-AS1, TTC13, ADCY7, HEY1,
SLAMF1, SERPINB8, IL7R, CEP70, PRKCI, KLHL26, DZANK1, BLVRB, GPR65, GRIA2, ALDH2, TMEM255A, SFMBT1, GLRB, PMP2, ORC2, ZNF556, CYLD, MORC4, DYNC2H1, CD3D, VLDLR, CSF2RB, PKD1P1, ATP2C2,
TPD52L1, BIN2, PPP1R13L, GPRC5A, ATM, CD83, CSF1, CELSR1, FABP7, GPR183, AQP4, CREB3L2, SCEL, CLEC4A, ZBTB24, HSF2, IRS2, NPEPPS, CREM, KLRB1, MUC5B, GABRB1, SLC35A2, DRC9, ACACA,
CFAP74, AKR1B1, ARNT2, EPS8L1, APLP2, C1orf116, GPX4, KLF9, PDE8B, SLC30A9, CR2, BCL11A, ZNF83, DEPP1, NR4A3, ZNF639, PRR14, RRN3, SSPN, HIF1A, TRIM16, CD55, CEMIP, PNPLA4, CD96,
ANKRD26, DIO2, FOXN3, MAOA, AMBN, ARMCX2, BANK1, MYOF, SERGEF, LIMCH1, MCM9, ZFX, ZNF175, KRT38, ASTN1, CLEC16A, OXSR1, ZNF177, ZNF419, TMEM135, RNASET2, TG
